Set: Ivermectin_HepG2/C3A
Species: Homo sapiens
Database: Harmonizome dataset Tahoe Therapeutics Tahoe 100M Perturbation Atlas
Description: Ivermectin perturbation in HepG2/C3A cell line (Tahoe Therapeutics)
Set type: drug perturbation
Association: gene-drug perturbation associations by differential expression of gene following drug perturbation
Measurement: gene expression by RNA-seq

Increased expression (100):
- SERPINA1 (serpin family A member 1)
- IGF2 (insulin like growth factor 2)
- C3 (complement C3)
- SERPINA3 (serpin family A member 3)
- VEGFA (vascular endothelial growth factor A)
- RPL3 (ribosomal protein L3)
- DSPP (dentin sialophosphoprotein)
- TNS1 (tensin 1)
- HIVEP2 (HIVEP zinc finger 2)
- POTEF (POTE ankyrin domain family member F)
- TF (transferrin)
- HNRNPA1 (heterogeneous nuclear ribonucleoprotein A1)
- EEF2 (eukaryotic translation elongation factor 2)
- CCNL1 (cyclin L1)
- SRRM1 (serine and arginine repetitive matrix 1)
- GSE1 (Gse1 coiled-coil protein)
- ID2 (inhibitor of DNA binding 2)
- PCBP2 (poly(rC) binding protein 2)
- GPAM (glycerol-3-phosphate acyltransferase, mitochondrial)
- CYB5R3 (cytochrome b5 reductase 3)
- RPS18 (ribosomal protein S18)
- FTH1 (ferritin heavy chain 1)
- PPP1R15A (protein phosphatase 1 regulatory subunit 15A)
- ARHGAP9 (Rho GTPase activating protein 9)
- HSP90AA1 (heat shock protein 90 alpha family class A member 1)
- HSP90AB1 (heat shock protein 90 alpha family class B member 1)
- PICALM (phosphatidylinositol binding clathrin assembly protein)
- VMP1 (vacuole membrane protein 1)
- SETD5 (SET domain containing 5)
- MYO1B (myosin IB)
- ZFP36 (ZFP36 zinc finger CCCH-type)
- EGR1 (early growth response 1)
- NFKBIA (NFKB inhibitor alpha)
- DHFR (dihydrofolate reductase)
- PPP1R12A (protein phosphatase 1 regulatory subunit 12A)
- ATP13A3 (ATPase 13A3)
- NUP58 (nucleoporin 58)
- NFKB1 (nuclear factor kappa B subunit 1)
- BRD4 (bromodomain containing 4)
- BAG6 (BAG cochaperone 6)
- DIAPH1 (diaphanous related formin 1)
- FAM120A (family with sequence similarity 120 member A)
- EIF4G1 (eukaryotic translation initiation factor 4 gamma 1)
- PACS1 (phosphofurin acidic cluster sorting protein 1)
- RPL21 (ribosomal protein L21)
- WNK1 (WNK lysine deficient protein kinase 1)
- PSMD11 (proteasome 26S subunit, non-ATPase 11)
- MYO6 (myosin VI)
- RNPS1 (RNA binding protein with serine rich domain 1)
- ATXN2L (ataxin 2 like)
- MAP3K9 (mitogen-activated protein kinase kinase kinase 9)
- KMT2D (lysine methyltransferase 2D)
- CRLS1 (cardiolipin synthase 1)
- SON (SON DNA and RNA binding protein)
- GAPVD1 (GTPase activating protein and VPS9 domains 1)
- CUL3 (cullin 3)
- SLC20A1 (solute carrier family 20 member 1)
- ARID1A (AT-rich interaction domain 1A)
- KIF1B (kinesin family member 1B)
- LGALS3BP (galectin 3 binding protein)
- JAG1 (jagged canonical Notch ligand 1)
- RALGAPA2 (Ral GTPase activating protein catalytic subunit alpha 2)
- PRPF8 (pre-mRNA processing factor 8)
- NFATC2 (nuclear factor of activated T cells 2)
- RPS7 (ribosomal protein S7)
- LMCD1 (LIM and cysteine rich domains 1)
- ATXN2 (ataxin 2)
- CYP24A1 (cytochrome P450 family 24 subfamily A member 1)
- TCIM (transcriptional and immune response regulator)
- PHLDA1 (pleckstrin homology like domain family A member 1)
- TPM3 (tropomyosin 3)
- BRD2 (bromodomain containing 2)
- FERMT2 (FERM domain containing kindlin 2)
- RNASEH2A (ribonuclease H2 subunit A)
- CHD7 (chromodomain helicase DNA binding protein 7)
- MXRA7 (matrix remodeling associated 7)
- HDGF (heparin binding growth factor)
- TAB3 (TGF-beta activated kinase 1 (MAP3K7) binding protein 3)
- MAST2 (microtubule associated serine/threonine kinase 2)
- ITPR3 (inositol 1,4,5-trisphosphate receptor type 3)
- DNAJC5 (DnaJ heat shock protein family (Hsp40) member C5)
- CDC7 (cell division cycle 7)
- WEE1 (WEE1 G2 checkpoint kinase)
- KIF26B (kinesin family member 26B)
- HSPA8 (heat shock protein family A (Hsp70) member 8)
- PALLD (palladin, cytoskeletal associated protein)
- BEND7 (BEN domain containing 7)
- GSPT1 (G1 to S phase transition 1)
- FBRS (fibrosin)
- CHPF (chondroitin polymerizing factor)
- RPS4X (ribosomal protein S4 X-linked)
- COG6 (component of oligomeric golgi complex 6)
- SRRM2 (serine/arginine repetitive matrix 2)
- GTPBP1 (GTP binding protein 1)
- APLP2 (amyloid beta precursor like protein 2)
- SS18 (SS18 subunit of BAF chromatin remodeling complex)
- TOM1 (target of myb1 membrane trafficking protein)
- TGOLN2 (trans-golgi network protein 2)
- YAP1 (Yes1 associated transcriptional regulator)
- RPL29 (ribosomal protein L29)

Decreased expression (100):
APOB, TPT1, FBF1, GPC3, TM4SF1, GAPDH, ACSL4, EHBP1, ITGA2, APOA2, RPS24, ELL2, MT2A, ZMYND8, RPS8, RERE, TRIM26, PLOD2, PLCB1, AKAP12, SDC4, IGFBP1, RPS6, ATP1B1, HSPA5,
HSP90B1, RPS27A, HSPD1, FN1, FNDC3B, FRMD5, SCD, ENO1, A2M, MARCKS, RPL37A, RPLP1, TMSB10, NKD1, RPLP0, DOCK4, RRBP1, STAU1, KDM3A, SLC38A2, CANX, KIAA1217, RPL35A, AMBP, GBE1,
ARL6IP1, RBM39, ERO1A, IER3, RPL38, RPL12, RPL11, MAML2, RPL34, PTTG1IP, AGAP1, EXT1, IGF1R, ERRFI1, RPL31, ACTN4, EPAS1, AHNAK, ATP10A, RPS21, MBNL3, GNB1, PEG3, ARL5A, P4HA1,
PGK1, DDX5, GMDS, ZSWIM5, PABPC1, NCOA7, VPS54, TFPI, RPS11, ITPR2, MALT1, TMEM123, RPS19, GNAS, PRRC2C, RPL32, SLC7A2, STAT1, GPC6, TBC1D22A, RPS13, ATXN1, ARFGEF2, ZBTB20, ACSL3
